Organism: Homo sapiens
Source: Harmonizome dataset CMAP Signatures of Differentially Expressed Genes for Small Molecules
Set type: small molecule perturbation
Association: gene-small molecule associations by differential expression of gene following small molecule perturbation
Measurement: gene expression by microarray

Increased expression (99):
ACRV1, ADAM12, ADAM28, ADAM5, ADAM8, ADAMTS20, ALOX12, BCAT2, BMP6, CCDC81, CCIN, CD8A, CELA2A, CHRNA3, CILP, CLEC7A, CNTN5, CORO2B, CPA2, CRISP2, CTSZ, CYP2A6, CYP2C9, DAB2, DEPP1,
DIO2, DNAH17, DNAI4, DNAJC4, DOK2, EFS, ENTREP2, EPN1, ERC2-IT1, FAM13C, FUT3, GAB1, GNG7, GOLGA6A, GP1BB, GPR162, GRIP2, GRK4, GRM7, HFE, HLA-DOA, HOXA7, HPCAL4, HPGD, HRH1,
HTR1D, IBSP, IFNA14, IGKV3-20, IGLJ3, IHH, IL23A, INA, KALRN, KIF21B, KLF9, LILRB3, LTBP4, MED25, MUC8, MYO15A, MYOZ1, NOVA1, NTRK1, NUDC, PLD1, PLVAP, POU3F2, PPP1R12B, PTAFR,
RASAL2, RHBDL1, RNF5, RUNX1, S100A1, S100A7, SAG, SCNN1A, SCUBE3, SFTPD, SMAD5-AS1, SNAP25, TCF12, TECPR2, TNFRSF25, TNK2, TPP1, TRD, TTC38, UBR4, URB1, WTAP, ZBED4, ZBTB33

Decreased expression (99):
- IL22 (interleukin 22)
- ZNF34 (zinc finger protein 34)
- GTF2A1 (general transcription factor IIA subunit 1)
- SLC22A4 (solute carrier family 22 member 4)
- MEFV (MEFV innate immunity regulator, pyrin)
- PIM2 (Pim-2 proto-oncogene, serine/threonine kinase)
- GNA14 (G protein subunit alpha 14)
- UBQLN4 (ubiquilin 4)
- WDR33 (WD repeat domain 33)
- FBXW4P1 (F-box and WD repeat domain containing 4 pseudogene 1)
- TMEM120B (transmembrane protein 120B)
- FGF13 (fibroblast growth factor 13)
- YY2 (YY2 transcription factor)
- ARC (activity regulated cytoskeleton associated protein)
- ERN2 (endoplasmic reticulum to nucleus signaling 2)
- EMSY (EMSY transcriptional repressor, BRCA2 interacting)
- RNF126P1 (ring finger protein 126 pseudogene 1)
- AP1S1 (adaptor related protein complex 1 subunit sigma 1)
- NXPE3 (neurexophilin and PC-esterase domain family member 3)
- OTUB2 (OTU deubiquitinase, ubiquitin aldehyde binding 2)
- SCD5 (stearoyl-CoA desaturase 5)
- CYP17A1 (cytochrome P450 family 17 subfamily A member 1)
- NME5 (NME/NM23 family member 5)
- MRPL41 (mitochondrial ribosomal protein L41)
- MYL12A (myosin light chain 12A)
- HIRA (histone cell cycle regulator)
- TAF5L (TATA-box binding protein associated factor 5 like)
- SLC5A5 (solute carrier family 5 member 5)
- WDR91 (WD repeat domain 91)
- DPY19L1P1 (DPY19L1 pseudogene 1)
- PIGN (phosphatidylinositol glycan anchor biosynthesis class N)
- GAS2 (growth arrest specific 2)
- DEAF1 (DEAF1 transcription factor)
- ZNF253 (zinc finger protein 253)
- PLA2G4C (phospholipase A2 group IVC)
- CTSF (cathepsin F)
- VEZT (vezatin, adherens junctions transmembrane protein)
- ALOX15 (arachidonate 15-lipoxygenase)
- HERC5 (HECT and RLD domain containing E3 ubiquitin protein ligase 5)
- TBL1XR1 (TBL1X/Y related 1)
- GABRB2 (gamma-aminobutyric acid type A receptor subunit beta2)
- PLEKHA2 (pleckstrin homology domain containing A2)
- VASH2 (vasohibin 2)
- KCTD7 (potassium channel tetramerization domain containing 7)
- HDAC5 (histone deacetylase 5)
- ZNF76 (zinc finger protein 76)
- HHAT (hedgehog acyltransferase)
- ZNF16 (zinc finger protein 16)
- RAB3D (RAB3D, member RAS oncogene family)
- ACADSB (acyl-CoA dehydrogenase short/branched chain)
- IRF9 (interferon regulatory factor 9)
- TRIM21 (tripartite motif containing 21)
- TMEM209 (transmembrane protein 209)
- DNAJB14 (DnaJ heat shock protein family (Hsp40) member B14)
- BAX (BCL2 associated X, apoptosis regulator)
- RNF170 (ring finger protein 170)
- TMEM62 (transmembrane protein 62)
- ZFHX2 (zinc finger homeobox 2)
- IL12RB1 (interleukin 12 receptor subunit beta 1)
- RNF2 (ring finger protein 2)
- TPSG1 (tryptase gamma 1)
- IFI35 (interferon induced protein 35)
- CPNE7 (copine 7)
- KANSL1L (KAT8 regulatory NSL complex subunit 1 like)
- KLHL25 (kelch like family member 25)
- LMNB1 (lamin B1)
- IFI6 (interferon alpha inducible protein 6)
- H1-3 (H1.3 linker histone, cluster member)
- TARP (TCR gamma alternate reading frame protein)
- PCDHA6 (protocadherin alpha 6)
- HOXC5 (homeobox C5)
- APOM (apolipoprotein M)
- RAD54L2 (RAD54 like 2)
- NDRG1 (N-myc downstream regulated 1)
- IFIT1 (interferon induced protein with tetratricopeptide repeats 1)
- DYSF (dysferlin)
- KPNA5 (karyopherin subunit alpha 5)
- PARP12 (poly(ADP-ribose) polymerase family member 12)
- TRIM5 (tripartite motif containing 5)
- ZDHHC14 (zDHHC palmitoyltransferase 14)
- WDR47 (WD repeat domain 47)
- IFI27 (interferon alpha inducible protein 27)
- PRICKLE3 (prickle planar cell polarity protein 3)
- RCAN3 (regulator of calcineurin 3)
- TMEM254 (transmembrane protein 254)
- KREMEN2 (kringle containing transmembrane protein 2)
- SP1 (Sp1 transcription factor)
- ZNF747 (zinc finger protein 747)
- IL4R (interleukin 4 receptor)
- ACADS (acyl-CoA dehydrogenase short chain)
- MAP3K1 (mitogen-activated protein kinase kinase kinase 1)
- HYI (hydroxypyruvate isomerase (putative))
- CA5BP1 (carbonic anhydrase 5B pseudogene 1)
- MFAP2 (microfibril associated protein 2)
- CD3D (CD3 delta subunit of T-cell receptor complex)
- PRKCE (protein kinase C epsilon)
- PCDHB13 (protocadherin beta 13)
- VEGFB (vascular endothelial growth factor B)
- MX2 (MX dynamin like GTPase 2)

Gene set: tiabendazole-4402
